Set: Ezh2-Deficient Pro-B Dn3 Lymphocyte GSE133993 3
Species: Mus musculus
Database: Enrichr library RNAseq Automatic GEO Signatures Mouse
Study: GSE133993
Set type: genes differentially expressed between conditions of a GEO RNA-seq study

Up-regulated or higher (250):
Galr2, Lgalsl, Phlpp1, Slc7a8, Cpd, Dbn1, Hdgfl3, Chn1, Exoc3l4, Spats2l, Pbx3, Marchf9, Frmpd1, Nfkb2, Gm13349, Fndc4, Zfp612, Ranbp17, Abhd5, H2-Q6, Ptpn14, Mageh1, Peli2, 2810025M15Rik, Plekha8,
Ggt7, Bend7, Adap2, Hey2, Scd1, Lrch2, Slc45a3, Adamts20, Dlg2, Gpr61, Epdr1, Echdc2, Tex15, Gm13511, Dock1, Fkbp14, Gm17084, Morn4, Mgat5b, H2-Q1, Epor, Atp9a, Efnb2, Sack1h, Syngap1,
Aldh5a1, Camk1g, Greb1, Nxf2, Syt14, Arhgef12, Ppp4r4, Cep112, Dtx1, Adam11, Fam110d, Atp11a, Ptpn13, Zfp516, Fkbp11, Hoxa3, Stard13, Dnaja4, Agfg1, Tro, Rap1gap2, Phactr2, B3gnt6, Ddx43, Vash2,
Itpripl2, Perp, Tmprss3, Tnfaip2, Diras2, Mapre3, Obsl1, Ngfr, Gucy1b1, Scara3, Cenpv, Myrfl, Neo1, Sbf2, Rxra, Tspoap1, Arsi, Fjx1, Pou2af3, Gsg1, Rgl3, Tmem98, Cdc42bpa, Mpped2, Msantd1,
Thbs2, Trim3, Myh10, Trio, Ephb4, Eda2r, Gulo, Stc1, Zfp503, Phka1, Plekhg5, Abra, Pklr, Uaca, Kcnn2, Grifin, Cecr2, Mecom, Fam135a, Dock7, Adam19, Wnt8b, Inha, Fmnl2, Alcam,
Gm266, Marchf8, Sbspon, Ccdc112, Gkap1, Ptcra, Zfp641, Dmbt1, Rgs16, Bmi1, Zfp521, Cyb561, Mt2, Tent5a, Nr3c2, Stk39, Hspa12a, Susd4, Otub2, Fzd3, Ctnna1, Igf1r, Lbhd2, Rhobtb3, Ltbp3,
Arhgap29, Khdrbs3, Gldc, Rims3, Aif1l, Ctsf, Evi5, Plagl1, Cd276, Zfp618, Fbxo39, Cdkn1c, Septin10, Shtn1, Ptprk, D430041D05Rik, Yap1, Chst8, Tdrd7, Tmem45a, Gpr82, Arxes1, Anpep, Garem1, Ptk2,
Gspt2, Dchs1, Cntd1, Itga3, Agrn, Gfra1, Spire1, Col4a4, Prr18, Hspg2, Smok4a, Dstn, Grk3, Mt1, Cnnm1, Lmtk3, Adcy9, Ctnnd1, Gm13590, Casq1, Ptger3, Tmprss2, Cask, Psd, H2-T5,
Ppp1r1b, Rps6ka6, Lmcd1, Bex4, Pkdrej, Ell2, Dsp, Elovl3, Bmpr1a, Nes, Slc2a8, Ccdc88a, Slc3a1, Dab2ip, Arxes2, Radx, Slc25a42, H2-Q7, Zfp711, Sertad4, Acot1, Pbx1, B4galt2, Cnksr2, Bmpr2,
Mitf, 4930447C04Rik, Klf5, Epb41l5, Dmxl2, Adgrl2, H2-D1, Fmn2, Gm3752, Gm18733, Peli3, Ahnak, Fnbp1l, Fam171a2, Dock3, Clip3, Tbc1d12, Vwce, Ryk, Atp1b2, Gstm5, Lrrc9, Bex2, Pard3b, Cbs

Down-regulated or lower (250):
Ripor2, Efcab5, Drosha, Mib2, Shb, Prmt2ip, Arhgap1, Rpl10-ps3, Pskh1, Psmb2, Arf6, Prr12, Tet3, Themis, Slc39a11, Cmya5, Arhgef6, Nkg7, Letmd1, Endou, Gm5111, Rbm15b, Gm20878, Srgn, 1500009L16Rik,
Stambpl1, H4c3, Ube2h, Cd72, Sh2d3c, Atp13a2, Hspa1a, Gm15801, Gm10443, Hspa1b, Mnt, Mif-ps, Synj2, Blk, Angptl2, Saraf, Cdca7, Pik3cd, Gpi1, Rac2, Gm8783, Cd47, Aff3, Erg, Lratd2,
Pik3cg, Tex2, Trim8, Mob3a, Il2rg, Myl12b, Ubash3a, Ankrd23, Zfp385a, Myh9, Mbnl1, Etv1, Sema4d, Scamp4, Naxe, Entrep3, Cdk5r1, Slc39a6, Rab42, Bivm, Gm10384, Epg5, Ccnf, Fut8, Tmem248,
Plcl2, Ninj1, Hdac11, Cd24a, Tbc1d14, Ehd3, Muc13, Dusp4, Foxo3, Lfng, Bcl2, Rogdi, Zbtb11, Gusb, Setd7, Vamp5, Zbtb6, Ngly1, Cmtm7, G6pdx, Adcy7, Stk4, Wipf1, Trgc2, Tomm6,
Fam53b, Arhgap26, Foxred2, Msh6, Trgc3, Sec24d, Macroh2a1, Arid1a, Pknox1, Kbtbd11, Vkorc1, Mad2l1bp, Crtc1, Fxyd5, Copg2, Eif4e3, Elovl6, Susd6, Khdc1a, Myadm, Ddb2, Gvin4, Ifnar2, Cox14, Cnpy2,
Zfp790, Cbx4, Celsr1, Rab11b, Lrrc8c, Wdr81, AB124611, Arhgef2, Rsad1, Cxcr4, Trdc, Pcmtd1, Rnaset2b, Plcxd2, Sele, Abca2, Gprasp3, Npc2, Lamtor4, Actb, Mllt3, Atp2a3, Plin2, Zfp362, Vmac,
Mta3, Nr1h2, Wdfy4, Smim3, Or6b13, Eps8l1, Camk2a, Myd88, Padi2, Fam98b, H4c1, Ttyh3, Tmem242, Trgv2, Gm28036, Bms1, Cdk6, Opa1, Zfp658, Khdc3, Dnmt3b, Qsox2, Dnajc3, Fli1, Snrpd2,
Icosl, Jpt1, Trim35, Bcr, Tle5, Parp3, Sema7a, Trgc1, Celf2, Dcaf1, Clec2d, Laptm5, Arl6ip1, Sema4a, Cd53, Llph-ps2, Lims1, Dctn6, Cd48, Tha1, Gpx1, Cdk2ap2, Atp8b4, Ube3b, Pdcl3,
Ifngr1, Psma2, N4bp2l1, Ralbp1, Pigs, Clec12a, Szrd1, Smap2, Camkmt, Tifab, Slc15a4, Hyou1, Rpl8, Tuba4a, Brme1, Ppp1r16b, Gm12928, Ahcyl2, Ppp6c, Sun2, Sh3bp1, Alox5ap, Gprin3, Lcp1, Vegfa,
Hectd1, Ada, Tmem221, Ttc7, Esyt1, Med7, Psmb4, Purb, Rrp7a, Leprotl1, Pitpnc1, Sf3a1, Rasgrp1, Mphosph9, Cic, Arrb2, Tenm1, Naalad2, Tspan2, Supt4a, Irag2, Clcn1, Micos10, Cib1, Zfp747
